Organism: Homo sapiens
Source: Enrichr library LINCS L1000 Chem Pert
Set type: genes differentially expressed after treatment with a drug or compound
Resource: https://clue.io/

Up-regulated or higher (38):
ERLIN1, ASRGL1, KIF18B, CTRB2, ATP2B1, RBM15B, JUN, HNRNPH3, DRD2, CETN1, UBQLN2, ATF1, ADH5, C2CD5, C11orf71, ACSF2, DYNC2LI1, CDH3, PRCP, CREB3L1, PTK2B, ASAP2, RELB, CEP164, B9D2,
JAG2, AKT1, CCHCR1, GRID2, SLC27A3, ARHGAP11A, SNCA, MAGI1, FBXO9, BTF3P11, HTR5A, DCAF10, CDHR1

Down-regulated or lower (19):
- ARSD (arylsulfatase D)
- ATF7IP (activating transcription factor 7 interacting protein)
- BABAM2 (BRISC and BRCA1 A complex member 2)
- CAPN9 (calpain 9)
- CAPRIN1 (cell cycle associated protein 1)
- COL18A1 (collagen type XVIII alpha 1 chain)
- DSG2 (desmoglein 2)
- FZR1 (fizzy and cell division cycle 20 related 1)
- GPR161 (G protein-coupled receptor 161)
- HADHA (hydroxyacyl-CoA dehydrogenase trifunctional multienzyme complex subunit alpha)
- HFE (homeostatic iron regulator)
- LYRM1 (LYR motif containing 1)
- MAPKAPK2 (MAPK activated protein kinase 2)
- MYCBP (MYC binding protein)
- NPR2 (natriuretic peptide receptor 2)
- SPAG7 (sperm associated antigen 7)
- TERF2IP (TERF2 interacting protein)
- TOR1A (torsin family 1 member A)
- ZNF287 (zinc finger protein 287)

Gene set: CPC009 PC3 24H-BRD-K96147838-10.0
